Organism: Homo sapiens
Source: Harmonizome dataset Tahoe Therapeutics Tahoe 100M Perturbation Atlas
Set type: drug perturbation
Association: gene-drug perturbation associations by differential expression of gene following drug perturbation
Measurement: gene expression by RNA-seq

Increased expression (100):
ERRFI1, VEGFA, AKAP12, FTH1, EXT1, TIMP3, HIP1, TENT5A, TMEM165, GOLGB1, PLOD2, NRXN3, ELL2, RNF145, ARRDC3, EFNA5, LOXL2, LRRFIP1, RICTOR, CDK6, AP3S1, AKAP9, NCOR2, FAM13A, RAI14,
SLC25A37, NAV1, SEPTIN9, COL5A1, MRTFA, RND3, PTK2, YTHDC1, PDLIM5, YEATS2, CSMD2, FAM13B, COPA, PUM1, PAG1, ETS1, CD44, CBFA2T2, GLIS3, MGAT5, CAB39, CACNA1C, ARHGAP32, BLTP1, VMP1,
HSP90B1, HIVEP3, JARID2, IGFBP7, FMNL2, MBNL2, SAMD4A, COL7A1, COG5, CDH13, BHLHE40, CHD9, MLPH, CELF1, SEC31A, IL6, CTNND1, AOPEP, ESYT2, RSL1D1, UBXN4, BBS9, BACE2, COG6, BICD1,
SSH1, IGFBP3, SF3B1, CDH11, AHDC1, OXR1, MACF1, FRMD4A, RUNX1, FXR1, ASAP1, TBC1D22A, RABGEF1, TRIM33, TRIO, ANKIB1, PTPN14, BCAR3, ZMYND8, APP, JAK1, ATP2B1, OSBP, PPP3R1, KYNU

Decreased expression (100):
GAPDH, TMSB10, VIM, HSPA5, ZC3HAV1, COL1A2, SDC4, LDHA, UBC, MT2A, CALD1, LOX, POTEF, SPARC, COL1A1, PRSS23, CXCL8, TPT1, ENO1, COL6A3, SERPINE1, NUCKS1, PDE4D, MARCKS, ACTG1,
SEPTIN7, PTMA, LGALS1, MT1X, GRB10, MAP4K4, CENPF, F3, VCL, FBXL7, SCD, HNRNPA2B1, COL6A1, P4HA2, RPS24, ARID4B, HDLBP, ZFAND3, COL5A2, PDIA3, TOP2A, ANXA5, CCNI, HSP90AB1, RRBP1,
RPL23, KANSL1, HLA-B, CAV1, PHLDA1, RPL32, KDM5B, QKI, S100A6, HIF1A, CTSB, RPL28, ZNF207, WTAP, TAX1BP1, SRPK2, ATRX, COXFA4, RPS27A, IFRD1, CTSD, CALU, CSDE1, TXNIP, PLCB4,
RPS11, MCL1, RAD21, MTPN, DDX5, TAB2, GNAS, AHNAK, EGR1, SEPTIN11, CYP1B1, RPL37A, SOD2, RPLP0, FEZ2, PDE10A, SPAG9, ITGB1, ARL6IP1, NOP58, S100A9, HS2ST1, H3-3B, DDX3X, SGCB

Set: Tofacitinib (citrate)_SW 1088
Tofacitinib (citrate) perturbation in SW 1088 cell line (Tahoe Therapeutics)
